Auranofin_A-427
Homo sapiens, Harmonizome dataset Tahoe Therapeutics Tahoe 100M Perturbation Atlas

Auranofin perturbation in A-427 cell line (Tahoe Therapeutics)

Set type: drug perturbation
Association: gene-drug perturbation associations by differential expression of gene following drug perturbation
Measurement: gene expression by RNA-seq

Increased expression (100):
AREG HLA-A PCBP2 SLC2A3 CPOX HDGF TXNRD1 CCNL1 TMEM41B PHLDA1 PABPC1 RPS12 CLDND1 VMP1 UAP1 SMURF2 GARS1 CRIM1 KDM6A NEBL CSNK1A1 CCN2 MED13L WDR43 AKAP9
NDUFV2 JMJD1C PHC3 PSME4 SSRP1 PREPL EEF2 PNN P4HA1 SERPINB2 MEMO1 BCHE ANKRD12 SESN2 HERC4 RSF1 NECTIN3 NPM1 RPS7 UBA6 BCLAF1 MSN NKTR ATP2C1 EIF1
AKAP13 RAB6A HNRNPR GIGYF2 PTEN ANXA1 LEMD3 NR5A2 NUP58 KLHL24 SERINC1 ERRFI1 AHR HIVEP2 POLR2B CRY1 ARRDC3 RNF145 KTN1 STRN3 BRWD1 POTEF ZNF292 MGAT4C ELP2
ETNK1 SEC23A CISD1 TBK1 APLP2 STAT3 ANKUB1 NARS1 SRRM1 NQO1 RBPJ RHOA THOC2 CDK17 RBM25 TFG VCL FBXL20 PUM2 NAMPT ZNF146 TOMM20 KPNA1 ARHGAP12 CLDN1

Decreased expression (100):
GAPDH, NLGN1, HSP90AA1, SEMA3A, VIM, TMSB10, ACTG1, SCD, CUBN, HNRNPA2B1, HSPB1, TPT1, CELF2, BIRC3, AHNAK, MYL12B, HSPH1, PDE4D, CCND1, ALDH1A1, HSP90B1, HSPA1A, HSPA5, ROBO2, SLC38A2,
DNAJB1, PTMA, HMGA2, RPLP1, TEAD1, PCDH7, H1-0, RPS24, RPL35A, CANX, UBC, CALM2, SMC4, FUS, RPL19, GNAS, LOC112694756, RPL34, RIMS2, RRM2, FTL, LMO7, CALR, ZSWIM6, HDLBP,
ARL6IP1, PTGES3, RPS8, DLC1, PPP6R3, ZNF804A, MDM2, TUBB, HMGB1, EIF4A2, RAD21, ROCK2, DDX5, DNAJA1, PRKDC, RPL8, YBX3, RPL38, SLC38A1, GNB1, NSD2, MKI67, UBB, RAB7A, PRIM2,
IGF2BP2, CDK6, SF3B2, DEK, VDAC1, AP2B1, IFIH1, TMEM123, S100A10, PITPNC1, NFAT5, YAP1, HSPA8, BRCA1, RPS21, TUBA1B, PGK1, FKBP4, SEMA3C, ABI2, MSRB3, SLC7A11, HSPA1B, YWHAB, TOP2A
